CRCGN015_MCF10A_48H:L05
Homo sapiens, Harmonizome dataset Carcinogenome Chemical Perturbation Carcinogenicity Signatures

n-phenyl-p-phenylenediamine.hcl 32.93 um perturbation at 48 h in MCF10A (Carcinogenome)

Set type: small molecule perturbation
Association: gene-small molecule perturbation associations by differential expression of gene following small molecule perturbation
Measurement: gene expression by L1000 assay

Increased expression (42):
- METRN (meteorin, glial cell differentiation regulator)
- RRS1 (regulator of ribosome synthesis 1)
- SNX11 (sorting nexin 11)
- ANO10 (anoctamin 10)
- IL4R (interleukin 4 receptor)
- LRPAP1 (LDL receptor related protein associated protein 1)
- PIK3C3 (phosphatidylinositol 3-kinase catalytic subunit type 3)
- MYH9 (myosin heavy chain 9)
- VPS35 (VPS35 retromer complex component)
- FRAT2 (FRAT regulator of Wnt signaling pathway 2)
- CBX1 (chromobox 1)
- MYO6 (myosin VI)
- ZDHHC18 (zDHHC palmitoyltransferase 18)
- FAM50A (family with sequence similarity 50 member A)
- CXCR2 (C-X-C motif chemokine receptor 2)
- HOXA7 (homeobox A7)
- CHEK2 (checkpoint kinase 2)
- MSRA (methionine sulfoxide reductase A)
- SLC25A44 (solute carrier family 25 member 44)
- PKN1 (protein kinase N1)
- IER3 (immediate early response 3)
- TMEM59 (transmembrane protein 59)
- CHIC2 (cysteine rich hydrophobic domain 2)
- KLF7 (KLF transcription factor 7)
- HMOX1 (heme oxygenase 1)
- ALG8 (ALG8 alpha-1,3-glucosyltransferase)
- LRRC59 (leucine rich repeat containing 59)
- REPS1 (RALBP1 associated Eps domain containing 1)
- GRINA (glutamate ionotropic receptor NMDA type subunit associated protein 1)
- MID1IP1 (MID1 interacting protein 1)
- CLTC (clathrin heavy chain)
- NSF (N-ethylmaleimide sensitive factor, vesicle fusing ATPase)
- GPR137B (G protein-coupled receptor 137B)
- CST2 (cystatin SA)
- P4HA2 (prolyl 4-hydroxylase subunit alpha 2)
- RSF1 (remodeling and spacing factor 1)
- EPPK1 (epiplakin 1)
- ABCA7 (ATP binding cassette subfamily A member 7)
- EXOC2 (exocyst complex component 2)
- BCL2L13 (BCL2 like 13)
- ABHD5 (abhydrolase domain containing 5, lysophosphatidic acid acyltransferase)
- CXCR1 (C-X-C motif chemokine receptor 1)

Decreased expression (54):
COG7, UFM1, SLC25A46, CCDC86, S100A8, EXOSC8, MT2A, CSTPP1, FOXJ3, RNFT1-DT, MRPS31, LCMT1, APEX1, SMN2, KANSL2, MTRF1, LRRC40, CDK1, PARP2, RFC3, DCK, DNAJC2, PALB2, PAK1IP1, IPO4,
PTOV1, TBC1D8, PRMT1, COQ7, COL6A3, MTMR6, NOP2, REXO5, ALDH1A1, UBA5, RFC4, SSRP1, NAA16, CA9, IFT52, NR1H3, DYNC2LI1, TGDS, SH3TC1, TUBGCP3, PHB2, TRMT11, PRMT3, NCAPD3, GGA2,
AHR, UCHL3, ANKRA2, SLC2A8
